Organism: Homo sapiens
Source: Harmonizome dataset LINCS L1000 CMAP CRISPR Knockout Consensus Signatures
Set type: gene perturbation
Association: gene-gene associations by differential expression of gene A following perturbation of gene B
Measurement: gene expression by L1000 assay

Increased expression (250):
PERP, GLOD4, LTF, S100A9, CSTA, CALD1, S100A8, DCK, CXCL9, TACSTD2, KRT15, VTCN1, ANPEP, NPY, B3GNT2, CITED2, PLAAT4, BBOX1, LGALS2, RPA3, PRKAR2B, STEAP1, EREG, ACAT2, CCNA2,
DEFB1, GLUL, MAD2L1, AZGP1, SC5D, SGPP1, PEX3, GLUD2, AMDHD2, GUCY1B1, GOLT1B, SERPINB2, MPC2, KLK7, KLK5, ASPH, SELENOP, CYP1B1, NPM3, TGFBR2, TRAM1, NCK1, TMEM14B, SPINK2, GTF2A2,
LOX, ACSL4, GET1, COMMD8, SEC23A, TMEM126B, SPTSSA, CKS2, HACD3, ZBTB18, FXYD2, PITX1, CD164, CAPG, OAZ3, PRDX3, MCTP1, RDH11, ITGB3BP, TSPAN6, POLE2, SAR1B, PSPH, RPS5, TMPRSS4,
EML4, TANK, LRRC40, TPD52L1, SDC2, IGFBP1, C1QBP, DCXR, SUMO1, CSRP3, GLUD1, RBX1, IPO13, FAM3C, ABCD3, DEGS1, PCLAF, CAPZA2, APOM, WASF1, HEBP2, TEX30, MRPL13, SELENOF, SELENOT,
RAD23B, CA12, FST, DPYD, MARCHF7, TMEM230, HS3ST1, CCK, GALNT3, GPN3, SMPDL3A, RSL24D1, HNMT, RAB25, ATG5, GTF2H5, NELL1, EFHC2, SERPINE2, SNCA, OAT, TIMM22, ADAM9, ATAD2, GAPDH,
EXOC5, NIPSNAP2, MGAT2, HHEX, MED21, TMOD3, DYNLT1, SLC27A5, EAF2, TMEM14A, SRP54, ITPR1, RECQL, RBM3, ADAM28, ARL6IP5, POLR2D, CXCL10, CEP55, SH3BGRL, CRYL1, APOC2, IDH1, RTN3, LGR4,
NVL, PRDX4, CD59, CXCL11, APOBEC3G, GNAI3, NUPR1, BAD, CAMK2N1, SLC3A1, SDHAF3, DNALI1, CYBRD1, VNN1, OGFRL1, TFEC, ENPP2, TYMS, CLEC2B, FASTKD3, PLOD2, MYCN, SLC38A6, H2AC25, PPP1R3C,
RBM47, RP2, MEIS2, LAMTOR3, CHMP5, COMMD10, NMD3, KRT14, CDH16, RALB, YIPF5, IL7, RIDA, TMEM267, PLEKHF2, PRSS8, PCYT2, ANAPC10, STMN1, CIAO3, KRT6B, MRPL12, POLR2L, GSTM3, FPR3,
CETN2, CEL, LYPLA1, IRX5, ARHGAP29, BET1, RAB5C, ATF1, MAT2B, CAV2, ASGR2, CCNG2, ARMC1, FBXO3, NDFIP1, TAF9B, MPC1, CAPN1, IDI1, CTNND1, EXOSC4, YWHAQ, MZT2A, HPRT1, KRT5,
ANKS1B, TMEM106B, HPN, EFEMP1, HDAC2, SMS, SLC15A2, RANBP1, ACTR2, HDGFL3, MSMO1, CD38, INSIG2, KDELR2, SKP1, LMAN1, NMU, ITGB1BP1, GNG10, SGMS1, MAP7, SERPINF1, LST1, HAMP, LDOC1

Decreased expression (249):
USP7, FGFR1, CEACAM5, AQP3, TGFBI, GPM6B, MX1, LRP4, IFI27, SLC26A3, JAM3, MAGEA3, TCIM, PTCH1, IRS2, DACH1, EGR1, HBB, PTK2, MKNK2, CLIC5, TNFAIP3, HSPB8, MYH11, LGR5,
IFI6, ABCA8, ACKR3, NID1, SLC26A2, EEF1A2, ISG15, IFITM1, TENT5A, PLAT, TAC1, ATP1A2, COL14A1, RET, CXCL8, DHRS2, CEACAM7, S100P, ADGRG2, ERAP2, TNIP1, BMP2, CACNA2D2, ATF3, LGALS3BP,
DNAJA3, TNNC1, SEMA5A, PLCB4, NRCAM, FABP4, CHEK2, GPC3, GNAS, TUBB2B, APOLD1, FOXO1, SLC2A1, ZIC1, EGR3, RHOBTB3, CD93, TFF3, PFKFB3, NR4A1, SOBP, TCF7, PODXL, MPPED2, FZD10,
GRK5, NR4A2, NES, KRT20, CDH17, SIDT2, MFAP4, ITM2C, CHGB, TRIM36, MAN1C1, SCD5, TPBG, CYP4B1, SYNM, ANKRD11, SERPINA1, EPB41L3, GPA33, MAF, GPI, AKAP12, SV2C, NEBL, ATP10B,
NRN1, C1S, EGR2, JARID2, FBLN5, SLC12A2, EMP2, VWF, PRUNE2, FRZB, FMOD, RELB, CRABP1, CUX1, DLK1, IL6, WDR45, PRDX2, ADGRE5, QKI, SEMA6A, MAP4K4, CADM1, ARHGEF40, GREM1,
SIK1, KARS1, FGF13, CALCA, AKR1B10, ABCC5, GAREM1, SCUBE2, L1TD1, STK10, MAGEA12, LMCD1, ADAT1, IGF1R, ASS1, DEFA5, MX2, KDM3A, GPRC5A, FOSB, C1R, NTRK2, CYB5R2, TRPA1, STX16,
TSPAN8, HEPH, KLF9, FXYD3, GARRE1, PLCE1, CH25H, SCGB2A2, RGS5, CDH1, UBR4, OAS1, AGR2, CEACAM6, MAN2A1, EDNRB, MICAL2, CRISPLD2, COL2A1, AMPH, GABARAPL1, GRIA2, FILIP1L, ATP8A1, IL20RA,
NEDD9, RFTN1, FBXW12, TMEM255A, NLGN4X, EIF2S3, IKBKE, FRY, MTMR11, RBM6, MFAP2, MSX1, LAMP3, LAMA4, AUTS2, IL7R, EDNRA, PCSK1, DST, HSPA1A, KLF5, WARS1, GOLGA8H, PELI1, GUSBP3,
OAS3, FOXN3, COL1A2, PCSK5, ISLR, VWA8, ANKS1A, ABCC1, CDKN1A, COL1A1, SEMA3C, ZBTB20, LCK, ADAR, DNMT3A, HERC5, GPX2, NCAM1, IGF2BP2, CASQ2, FEZ1, LIMCH1, SPINK1, ECPAS, C3,
MFAP3L, SAMD4A, TKTL1, MMP3, HEY1, ACTA1, NCOR2, SPARCL1, SP110, CHAC1, BTBD3, ECM1, PDLIM5, PARP12, VEGFD, CCDC22, TSPAN7, PSMB8, OGN, IGF1, COL3A1, STC2, RPS6KA1, OLFML2A

Set: SIPA1L2
signal-induced proliferation-associated 1 like 2.  (NCBI Entrez Gene Database, 57568)
Link: https://ncbi.nlm.nih.gov/gene/57568
